CPC006 HT29 24H-hli 373-10.0
Homo sapiens, Enrichr library LINCS L1000 Chem Pert

Set type: genes differentially expressed after treatment with a drug or compound
Resource: https://clue.io/

Up-regulated or higher (62):
ACSF2, ACTB, ADIPOR2, ANKRA2, ASXL2, ATRAID, B4GALT7, BAIAP3, BGN, BTBD7, CAPNS1, CCKBR, CDC40, CEP76, CHRD, CHST3, CLDN18, CNPPD1, CPNE6, CYLD, CYP4A11, DLGAP2, DMPK, DZIP1, EDEM2,
EDNRB, EGFR, FERMT2, GCLC, GNAT1, GNL3L, GPER1, GPR22, HEMK1, HESX1, HHLA1, HSPA13, ICA1, IFRD1, IGFBP6, IQGAP1, JPT2, KCNK7, KIF18B, KPNA6, KRT84, NR3C1, NUP133, OGFRL1, PAGR1,
PLCE1, PLEKHH3, POLG2, PRPSAP2, PRRC2C, PTMA, PTPRA, RAB3GAP2, SIGLEC8, SPICE1, SZRD1, UBR5

Down-regulated or lower (72):
- ADRB3 (adrenoceptor beta 3)
- ADSS2 (adenylosuccinate synthase 2)
- AFF1 (ALF transcription elongation factor 1)
- ALG6 (ALG6 alpha-1,3-glucosyltransferase)
- ALOX5AP (arachidonate 5-lipoxygenase activating protein)
- ANKRD12 (ankyrin repeat domain 12)
- ARHGAP28 (Rho GTPase activating protein 28)
- ARHGEF6 (Rac/Cdc42 guanine nucleotide exchange factor 6)
- ARID4B (AT-rich interaction domain 4B)
- ARL4C (ARF like GTPase 4C)
- ASS1 (argininosuccinate synthase 1)
- ATP5MJ (ATP synthase membrane subunit j)
- AURKA (aurora kinase A)
- AVEN (apoptosis and caspase activation inhibitor)
- BMP3 (bone morphogenetic protein 3)
- CA12 (carbonic anhydrase 12)
- CACNA1I (calcium voltage-gated channel subunit alpha1 I)
- CACYBP (calcyclin binding protein)
- CASKIN2 (CASK interacting protein 2)
- CASP2 (caspase 2)
- CBFA2T2 (CBFA2/RUNX1 partner transcriptional co-repressor 2)
- CBS (cystathionine beta-synthase)
- CD81 (CD81 molecule)
- CDH2 (cadherin 2)
- CHRNA5 (cholinergic receptor nicotinic alpha 5 subunit)
- CIZ1 (CDKN1A interacting zinc finger protein 1)
- CLN3 (CLN3 lysosomal/endosomal transmembrane protein, battenin)
- CLPX (caseinolytic mitochondrial matrix peptidase chaperone subunit X)
- CLTA (clathrin light chain A)
- CORO1A (coronin 1A)
- CR2 (complement C3d receptor 2)
- CTAGE1 (cutaneous T cell lymphoma-associated antigen 1)
- DBP (D-box binding PAR bZIP transcription factor)
- DLGAP4 (DLG associated protein 4)
- EGOT (eosinophil granule ontogeny transcript)
- EP300 (EP300 lysine acetyltransferase)
- FAM234B (family with sequence similarity 234 member B)
- HDC (histidine decarboxylase)
- IDS (iduronate 2-sulfatase)
- IGFBP1 (insulin like growth factor binding protein 1)
- KAT7 (lysine acetyltransferase 7)
- KHDRBS3 (KH RNA binding domain containing, signal transduction associated 3)
- LAMB3 (laminin subunit beta 3)
- LILRB3 (leukocyte immunoglobulin like receptor B3)
- LOX (lysyl oxidase)
- LSM14A (LSM14A mRNA processing body assembly factor)
- MARS1 (methionyl-tRNA synthetase 1)
- MCOLN1 (mucolipin TRP cation channel 1)
- MIS18A (MIS18 kinetochore protein A)
- MNAT1 (MNAT1 component of CDK activating kinase)
- NAXD (NAD(P)HX dehydratase)
- NOTCH1 (notch receptor 1)
- NPEPL1 (aminopeptidase like 1)
- NTRK2 (neurotrophic receptor tyrosine kinase 2)
- PAICS (phosphoribosylaminoimidazole carboxylase and phosphoribosylaminoimidazolesuccinocarboxamide synthase)
- PPP1R14B (protein phosphatase 1 regulatory inhibitor subunit 14B)
- PRKCD (protein kinase C delta)
- PRY (PTPN13 like Y-linked)
- RAB27A (RAB27A, member RAS oncogene family)
- RB1 (RB transcriptional corepressor 1)
- REEP4 (receptor accessory protein 4)
- RPA1 (replication protein A1)
- RREB1 (ras responsive element binding protein 1)
- SOX11 (SRY-box transcription factor 11)
- SPOCK1 (SPARC (osteonectin), cwcv and kazal like domains proteoglycan 1)
- TMED10 (transmembrane p24 trafficking protein 10)
- TMEM258 (transmembrane protein 258)
- TRIB1 (tribbles pseudokinase 1)
- TXNL4B (thioredoxin like 4B)
- XK (X-linked Kx blood group antigen, Kell and VPS13A binding protein)
- XPNPEP2 (X-prolyl aminopeptidase 2)
- YIPF1 (Yip1 domain family member 1)
